Tofacitinib (citrate)_NCI-H2030
Homo sapiens, Harmonizome dataset Tahoe Therapeutics Tahoe 100M Perturbation Atlas

Tofacitinib (citrate) perturbation in NCI-H2030 cell line (Tahoe Therapeutics)

Set type: drug perturbation
Association: gene-drug perturbation associations by differential expression of gene following drug perturbation
Measurement: gene expression by RNA-seq

Increased expression (100):
- FTH1 (ferritin heavy chain 1)
- PM20D1 (peptidase M20 domain containing 1)
- PDE4D (phosphodiesterase 4D)
- GRAMD1B (GRAM domain containing 1B)
- FTL (ferritin light chain)
- EIF1 (eukaryotic translation initiation factor 1)
- RPS4Y1 (ribosomal protein S4 Y-linked 1)
- HSP90AB1 (heat shock protein 90 alpha family class B member 1)
- EEF2 (eukaryotic translation elongation factor 2)
- WWOX (WW domain containing oxidoreductase)
- CALR (calreticulin)
- TXNRD1 (thioredoxin reductase 1)
- ZFAND3 (zinc finger AN1-type containing 3)
- AKAP12 (A-kinase anchoring protein 12)
- RPS17 (ribosomal protein S17)
- MCL1 (MCL1 apoptosis regulator, BCL2 family member)
- HIVEP2 (HIVEP zinc finger 2)
- TFPI2 (tissue factor pathway inhibitor 2)
- PTMA (prothymosin alpha)
- PPP3CA (protein phosphatase 3 catalytic subunit alpha)
- RPS25 (ribosomal protein S25)
- WDR43 (WD repeat domain 43)
- EEF1A1 (eukaryotic translation elongation factor 1 alpha 1)
- RPS29 (ribosomal protein S29)
- CYP24A1 (cytochrome P450 family 24 subfamily A member 1)
- MACF1 (microtubule actin crosslinking factor 1)
- PDLIM5 (PDZ and LIM domain 5)
- NFAT5 (nuclear factor of activated T cells 5)
- PDIA6 (protein disulfide isomerase family A member 6)
- RPL37A (ribosomal protein L37a)
- MATR3 (matrin 3)
- PUM1 (pumilio RNA binding family member 1)
- HSPA8 (heat shock protein family A (Hsp70) member 8)
- SRRM2 (serine/arginine repetitive matrix 2)
- B2M (beta-2-microglobulin)
- PSMD14 (proteasome 26S subunit, non-ATPase 14)
- RPS13 (ribosomal protein S13)
- ERRFI1 (ERBB receptor feedback inhibitor 1)
- RPL26 (ribosomal protein L26)
- NPM1 (nucleophosmin 1)
- UBR5 (ubiquitin protein ligase E3 component n-recognin 5)
- RPS23 (ribosomal protein S23)
- CCNL1 (cyclin L1)
- YBX3 (Y-box binding protein 3)
- BHLHE40 (basic helix-loop-helix family member e40)
- ZSWIM6 (zinc finger SWIM-type containing 6)
- TM4SF1 (transmembrane 4 L six family member 1)
- RPS27A (ribosomal protein S27a)
- RPL23 (ribosomal protein L23)
- TFG (trafficking from ER to golgi regulator)
- MYL6 (myosin light chain 6)
- TPM3 (tropomyosin 3)
- RPS3 (ribosomal protein S3)
- YWHAE (tyrosine 3-monooxygenase/tryptophan 5-monooxygenase activation protein epsilon)
- DNAJC5 (DnaJ heat shock protein family (Hsp40) member C5)
- TPT1 (tumor protein, translationally-controlled 1)
- BCLAF1 (BCL2 associated transcription factor 1)
- RPL10A (ribosomal protein L10a)
- MARCHF6 (membrane associated ring-CH-type finger 6)
- YBX1 (Y-box binding protein 1)
- RPS12 (ribosomal protein S12)
- ITGB1 (integrin subunit beta 1)
- PRRC2C (proline rich coiled-coil 2C)
- PFDN2 (prefoldin subunit 2)
- UBAP2L (ubiquitin associated protein 2 like)
- RPL13A (ribosomal protein L13a)
- SLC2A3 (solute carrier family 2 member 3)
- NEDD4L (NEDD4 like E3 ubiquitin protein ligase)
- RPL7 (ribosomal protein L7)
- TRA2A (transformer 2 alpha homolog)
- RPS10 (ribosomal protein S10)
- VEZT (vezatin, adherens junctions transmembrane protein)
- RPL37 (ribosomal protein L37)
- AHR (aryl hydrocarbon receptor)
- SLC7A11 (solute carrier family 7 member 11)
- RPLP1 (ribosomal protein lateral stalk subunit P1)
- SEMA3C (semaphorin 3C)
- GABARAPL1 (GABA type A receptor associated protein like 1)
- DHX15 (DEAH-box helicase 15)
- RCC1 (regulator of chromosome condensation 1)
- RPL19 (ribosomal protein L19)
- RPL4 (ribosomal protein L4)
- RPS8 (ribosomal protein S8)
- CASC3 (CASC3 exon junction complex subunit)
- APP (amyloid beta precursor protein)
- HNRNPH1 (heterogeneous nuclear ribonucleoprotein H1)
- HNRNPA1 (heterogeneous nuclear ribonucleoprotein A1)
- BMP6 (bone morphogenetic protein 6)
- RHOA (ras homolog family member A)
- CAMTA1 (calmodulin binding transcription activator 1)
- RPS2 (ribosomal protein S2)
- HSP90B1 (heat shock protein 90 beta family member 1)
- RPS21 (ribosomal protein S21)
- ABTB2 (ankyrin repeat and BTB domain containing 2)
- ABL2 (ABL proto-oncogene 2, non-receptor tyrosine kinase)
- RPS7 (ribosomal protein S7)
- UBC (ubiquitin C)
- VMP1 (vacuole membrane protein 1)
- PPP2R2A (protein phosphatase 2 regulatory subunit Balpha)
- RNF145 (ring finger protein 145)

Decreased expression (100):
- ERO1A (endoplasmic reticulum oxidoreductase 1 alpha)
- TMSB10 (thymosin beta 10)
- VIM (vimentin)
- CYP1B1 (cytochrome P450 family 1 subfamily B member 1)
- CXCL8 (C-X-C motif chemokine ligand 8)
- CMIP (c-Maf inducing protein)
- GAPDH (glyceraldehyde-3-phosphate dehydrogenase)
- DOCK4 (dedicator of cytokinesis 4)
- BASP1 (brain abundant membrane attached signal protein 1)
- STC1 (stanniocalcin 1)
- BICC1 (BicC family RNA binding protein 1)
- PYGL (glycogen phosphorylase L)
- NEBL (nebulette)
- DYNC1H1 (dynein cytoplasmic 1 heavy chain 1)
- IGF2 (insulin like growth factor 2)
- ZMYND8 (zinc finger MYND-type containing 8)
- ASAP1 (ArfGAP with SH3 domain, ankyrin repeat and PH domain 1)
- MYOF (myoferlin)
- FLNB (filamin B)
- SNX14 (sorting nexin 14)
- ACTG1 (actin gamma 1)
- LOC102724023 (glutamine amidotransferase class 1 domain containing 3B)
- ZFHX3 (zinc finger homeobox 3)
- TPM4 (tropomyosin 4)
- LDHA (lactate dehydrogenase A)
- ARHGEF28 (Rho guanine nucleotide exchange factor 28)
- NQO1 (NAD(P)H quinone dehydrogenase 1)
- SOX4 (SRY-box transcription factor 4)
- HMGA1 (high mobility group AT-hook 1)
- CSGALNACT1 (chondroitin sulfate N-acetylgalactosaminyltransferase 1)
- HSP90AA1 (heat shock protein 90 alpha family class A member 1)
- SAMD4A (sterile alpha motif domain containing 4A)
- PITPNC1 (phosphatidylinositol transfer protein cytoplasmic 1)
- IGFBP4 (insulin like growth factor binding protein 4)
- GNAS (GNAS complex locus)
- NDRG1 (N-myc downstream regulated 1)
- DHRSX (dehydrogenase/reductase X-linked)
- FNDC3B (fibronectin type III domain containing 3B)
- SHTN1 (shootin 1)
- EGFR (epidermal growth factor receptor)
- HIBADH (3-hydroxyisobutyrate dehydrogenase)
- CFDP1 (chromatin remodeling protein CFDP1)
- AK1 (adenylate kinase 1)
- S100A6 (S100 calcium binding protein A6)
- MTHFD1L (methylenetetrahydrofolate dehydrogenase (NADP+ dependent) 1 like)
- MAP3K5 (mitogen-activated protein kinase kinase kinase 5)
- PKM (pyruvate kinase M1/2)
- TRIO (trio Rho guanine nucleotide exchange factor)
- PDE8A (phosphodiesterase 8A)
- EIF4G3 (eukaryotic translation initiation factor 4 gamma 3)
- NHSL1 (NHS like 1)
- ERBIN (erbb2 interacting protein)
- GJA1 (gap junction protein alpha 1)
- EFNA5 (ephrin A5)
- ARHGAP26 (Rho GTPase activating protein 26)
- BIRC6 (baculoviral IAP repeat containing 6)
- CAVIN1 (caveolae associated protein 1)
- IGFBP1 (insulin like growth factor binding protein 1)
- TAF1D (TATA-box binding protein associated factor, RNA polymerase I subunit D)
- TBC1D8 (TBC1 domain family member 8)
- DST (dystonin)
- SUPT3H (SPT3 homolog, SAGA and STAGA complex component)
- TMEM131 (transmembrane protein 131)
- MAP3K2 (mitogen-activated protein kinase kinase kinase 2)
- SCD (stearoyl-CoA desaturase)
- ATXN1 (ataxin 1)
- SEC24A (SEC24 homolog A, COPII component)
- TTC3 (tetratricopeptide repeat domain 3)
- SRGAP1 (SLIT-ROBO Rho GTPase activating protein 1)
- BIRC3 (baculoviral IAP repeat containing 3)
- VCL (vinculin)
- STC2 (stanniocalcin 2)
- SYNE2 (spectrin repeat containing nuclear envelope protein 2)
- KCNMA1 (potassium calcium-activated channel subfamily M alpha 1)
- COXFA4L3 (cytochrome c oxidase associated subunit FA4L3)
- RAD51B (RAD51 paralog B)
- UBE2D2 (ubiquitin conjugating enzyme E2 D2)
- EPAS1 (endothelial PAS domain protein 1)
- IMMP2L (inner mitochondrial membrane peptidase subunit 2)
- TAGLN2 (transgelin 2)
- SLC25A37 (solute carrier family 25 member 37)
- PRKD1 (protein kinase D1)
- HDAC9 (histone deacetylase 9)
- VDAC1 (voltage dependent anion channel 1)
- RRBP1 (ribosome binding protein 1)
- SEPTIN10 (septin 10)
- COL4A3 (collagen type IV alpha 3 chain)
- RBMS3 (RNA binding motif single stranded interacting protein 3)
- DYNC1I2 (dynein cytoplasmic 1 intermediate chain 2)
- UBE4B (ubiquitination factor E4B)
- EHBP1 (EH domain binding protein 1)
- CALM1 (calmodulin 1)
- ZBTB20 (zinc finger and BTB domain containing 20)
- PRR16 (proline rich 16)
- ERLEC1 (endoplasmic reticulum lectin 1)
- TRIP11 (thyroid hormone receptor interactor 11)
- PFN1 (profilin 1)
- SCFD1 (sec1 family domain containing 1)
- MORF4L2 (mortality factor 4 like 2)
- MAP1B (microtubule associated protein 1B)
